Organism: Homo sapiens
Source: KnockTF
Method: differential expression after knockdown or knockout of a transcription factor or cofactor; direction is not given

Most changed genes, in the source's order (500):
ASB10 SLC7A7 DCLK2 EBAG9 ZNF341 DCTN5 POMC STXBP2 BARD1 H4C4 EDEM1 GPR176 LINC00574 RSBN1L PRKAA1 NRTN IL17C PYCR1 SLC16A13 USP13 RPS28 F10 SKAP2 CCDC73 ZBED3
LGSN GLI3 MLC1 PLD1 POU5F1P3 TBCEL DNM1 OR10H1 PLA2G1B CAPNS2 SLC30A3 LOC728640 HOMER1 TLN1 ITPR1 CLDN18 RNF20 TCEAL1 KRTAP1-5 HMGA2 DENND5A B3GALT5-AS1 NKX1-2 H4C2 FGF6
LRCH1 NPAP1 SELPLG H4C13 UBTD1 XAGE1B LCE5A BCO1 PSKH1 UBE2I TPD52 PON3 H4C1 PGBD1 KPNA3 KHDC1 ACADL SERPINA1 CYP2A7 REM1 CAPNS1 LINC01547 SLC16A2 GPR153 HCN4
HCN2 NKX3-1 ZNF536 PCDHGB4 CGREF1 TNFAIP3 CCDC142 KCNK12 ZMAT3 XPA SLC25A44 APBA3 RAI14 TPSG1 ZNF292 CYB561 GPR149 CASP6 NBPF14 GALNT7 TENM2 PURA ATP6V1G1 CDC42EP5 RNF126
WASHC4 CLOCK MICAL2 ZNF358 HYOU1 ZNF350 TBC1D10B FICD EPOP ATP2B1 SPATA31H1 FSTL4 ZFPM1 IL7R PLCL1 IER3 ADARB2-AS1 TOP6BL ABHD13 GPX5 SLC12A8 NSUN3 GLTP WBP2NL TIMCCP1
ATF6 IPO9 EDN1 PPY2P PLEKHN1 NLGN4X FAM234B CMA1 LOC440461 MAEL SOST KIF14 GPR150 SIX1 RMND5A ATF5 CCNI MYLIP ZFP36L2 MTF2 COLEC10 PSMA7 RNF26 N4BP2 SNTB2
GPATCH2 IL6R WNT9B BICC1 NKIRAS2 SMARCC1 ZNF556 SLC22A8 CHRM4 CFAP210 CHST14 ZNF585B C10orf88 SIRT4 CNDP1 ZNF786 C12orf43 LINC03122 TENT5A ADAMTS15 ITGA1 RAB42 GPR39 ZNF526 RAB3B
NCOA1 RAD54L2 MYBPH STAP1 TPGS1 OCLM SATB1 CHDH MED28 HELZ HDAC10 IFITM5 PDCD7 CLPS FARS2 MAGEB2 SLC35B3 LOC222699 NR2F1 TAS2R3 TBC1D13 SPINK6 FADS1 NAPA OTOA
ZC2HC1A PDE8B SH3TC2 TXN2 TSPAN13 WDR41 ZNF747 COMMD8 SEC22C CHST5 BBX CALU SLC5A11 PABPC1 ADAMTS5 NMRK1 MTRFR LINC00161 MIOX FKBP9P1 FAM3B ADPGK ENPP6 NR4A2 FGF22
CROT GPR87 SLC35E4 CPLX2 CPA4 H3C1 NCR2 UBXN4 TBPL1 SCFD2 GPR78 SRRM1 DNM1P35 CHRNE VAX2 LEPROT LOC100131496 NR4A3 DUSP6 RAD23A FOXL1 GARRE1 AMOT GALNT6 LINC00588
COX6A2 ARPC2 LMBR1L ZNF331 ZBTB17 NSL1 CREBRF SALL4 RPUSD2 MYO1C GUCA1B RNF122 DNAJC15 ADAP2 ZSCAN10 RRAGC BMP2 UTS2R LHX1 MTX3 FAM153A KRT23 NLRP3 SCIMP CRTC1
SPON2 AGA VPS8 KCNT1 NCR1 MEIS2 IGSF8 PRINS PPP1R12A RNF7 SCARNA17 KLF8 HOXA6 EVX1 GRB7 SOWAHC MUC13 SMURF2 ST6GALNAC1 COL11A1 GAL FAM43A OXER1 PADI3 TSPAN32
LIMS1 TAF1D APTX SFTA3 TMEM184B GINM1 ZBTB7A ADRA2B RBP4 HBQ1 GOLT1A LARP7 NEO1 BPIFA3 ARL15 HSP90AA1 FAM222B CIT ALDH1L2 COL15A1 STAG3L2 SLC2A11 ETFA PRDM6 TCHH
EYA1 CYRIA DDX51 CENPV GGNBP2 DUOXA1 CHD9 HECW1 HAPLN3 TULP3 CEP19 VENTXP1 DICER1 RPRD1A IL17RA ZBTB4 CRNN FBXW10 DPF1 NUAK1 CCDC15 P2RX6 LOC340508 IMPDH2 NKX2-8
DNAAF9 PNISR ZNF766 ATP6V0A1 ZNF581 RHCG LCA5L TM4SF19 TM4SF5 CACNA1E CTSZ MLEC RPS18 PRICKLE1 ZMYND15 GDI1 BRPF1 SNTB1 KHSRP ADAM7 AURKA ATG2A PGM2L1 TUBD1 RPL8
LOC100129387 EOMES CRYGN PDAP1 TNFSF12 PROM2 DUT MINDY2 H3C6 ELFN1 FOXD2 HIBADH GBX2 CCDC127 C4orf36 PHOX2A TIGIT RP9P BAIAP3 BAGE KIR3DL1 NBPF1 PRKCI MYL7 SPOP
MYCBP2 PLPBP ACTN1 PDE4DIP MNT SLC22A5 AR HOXA7 GADD45G F7 SEC22B WNT3 SUPT5H CCNF MICAL1 LPCAT3 SIX3 ANKRD12 GALR3 ARID3A MIR7-3HG DLK2 TRAF7 CYB5B B3GNT1
MNS1 SNCB RPL14 UPP2 XXYLT1 FAM187B HBM PRR35 ALDH3A1 ZC2HC1C EMX2OS G3BP2 PTPRF CTIF EIF4G2 PPTC7 HOOK1 GLDN USP40 CXXC5 GGT8P BIN2 VGLL3 RIC8B SCIN
TSSK3 ZNF652 ZNF773 BRAP PMCHL1 TOB2 ZNF503 CNTFR ACSL1 SYN1 FKBP14 CNN2 ZNF717 ZKSCAN2 SLC39A10 NEGR1 ROCK2 TFAP2A NT5E SMPD1 SAPCD2 NR3C1 FCGBP BDKRB1 CASKIN1
PROSER3 HIRA SNX29 RFXAP BFAR APP MROH7 SND1 SYT17 LYRM2 BCAM TWIST1 TBX21 CDX4 C10orf67 MOGAT1 FGD1 SEPTIN6 KRTCAP3 ZNF575 RFPL1 FAM110B RPS16 FBXL14 FBXO39

Perturbed factor: CPEB1 (DataSet_01_20)
